Organism: Mus musculus
Source: Enrichr library SysMyo Muscle Gene Sets
Set type: genes differentially expressed in disease samples or models against controls
Resource: http://sys-myo.rhcloud.com/

Up-regulated or higher (181):
1700007L15Rik, 2200002D01Rik, Ace, Acot9, Acta1, Adamtsl2, Adamtsl5, Adcy7, Ahnak2, Aldh18a1, Aldh1a1, Alpk3, Amfr, Ankrd1, Aqp8, Arf5, Aspn, Bag3, Bambi, Bgn, Capg, Carhsp1, Casp12, Casq2, Ccdc68,
Ccn2, Cd44, Cebpb, Chpf, Cilp, Cmklr1, Cnksr1, Col1a1, Col4a2, Col4a4, Col5a2, Col6a1, Col6a2, Col6a3, Col8a1, Colec12, Comp, Comtd1, Cox19, Crispld1, Crlf1, Ctsz, Dpysl3, Dse, Edn3,
Efhd2, Emp1, Enah, Fbln2, Fcgr3, Fdx2, Fgf6, Fgl2, Fibin, Fkbp11, Fstl1, Fstl3, Fxyd5, Fxyd6, Gas2l3, Gdf15, Gm13889, Gm26782, Gpr153, Gpx3, Gtpbp4, Gyg1, Hbegf, Hectd2os, Hsp25-ps1,
Hspb6, Iah1, Ifit2, Igfbp6, Igfbp7, Il18bp, Irf2, Itga5, Itgb1bp1, Itgb5, Itgbl1, Bri3, Kcnt2, Kctd16, Klhl40, Lamtor1, Lman1l, Loxl1, Lrp11, Lrrcc1, Ltbp2, Maff, Mafk, Gck, Medag,
Meox1, Mfap4, Mfap5, Mllt11, Mmp23, Morn2, Mrc2, Mt2, Mthfd2, Mybpc2, Myh7, Myl12a, Myot, Nhp2, Nlrc3, Npdc1, Nppa, Nppb, Nrap, Nuak1, Nudt18, Osbpl5, Otulin, P3h2, P3h3,
Pamr1, Parp9, Pcolce, Pdcd7, Pdlim2, Pfkp, Pfn1, Phlda3, Picalm, Pla2g4a, Plekho1, Pmepa1, Pmm1, Popdc3, Postn, Prune2, Ptprn, Rab33b, Rapgef1, Rbp1, Rcan1, Rgs10, Rhog, Rnd1, Rrp12,
Samd4, Scx, Serpinf1, Setd7, Sh3bgrl3, Shisa4, Slc16a6, Sorl1, Sprr1a, Spry1, Spsb4, Stmp1, Synpo2l, Tbx15, Tgfb2, Tgfbi, Tgm2, Thbs1, Thbs4, Tmem45a, Tnfrsf12a, Tpm2, Trim47, Tspan9, Ttc39a,
Tubb2a, Ubl7, Uchl1, Uck2, Vegfd, Vgll3

Set: MGS715 Murine age10wk left ventricle female transverse aortic constriction estrogen receptor beta KO v sham GSE18224
Study: GSE18224
